RASAL1
Homo sapiens, Harmonizome dataset CM4AI KOLF21J CRISPRi Gene Perturbation Atlas

RAS protein activator like 1 (GAP1 like). The protein encoded by this gene is member of the GAP1 family of GTPase-activating proteins. These proteins stimulate the GTPase activity of normal RAS p21 but not its oncogenic counterpart. Acting as a suppressor of RAS function, the protein enhances the weak intrinsic GTPase activity of RAS proteins resulting in the inactive GDP-bound form of RAS, thereby allowing control of cellular proliferation and differentiation. This particular family member contains domains which are characteristic of the GAP1 subfamily of RasGAP proteins but, in contrast to the other GAP1 family members, this protein is strongly and selectively expressed in endocrine tissues. Alternatively spliced transcript variants that encode different isoforms have been described [provided by RefSeq, Jul 2010] (NCBI Entrez Gene Database, 8437)

Set type: gene perturbation
Association: gene-gene perturbation associations by differential expression of gene A following perturbation of gene B
Measurement: gene expression by RNA-seq

Increased expression (289):
PROKR1, TNNI1, GLYAT, HORMAD2, TM4SF20, AZGP1, OR10A2, OSR2, GSTM5, GJB5, MUC5B, CACNA1I, C19orf67, GIMAP1, SUV39H1, NDST4, MUC6, COLEC10, SLC26A4, LIPH, IGFL4, OR52A5, SPINK1, SPINK6, PPBP,
NANOS3, NXPH3, TRIM17, MAGEA2, FGL2, GIMAP4, FHL5, SYNPO2L, SETSIP, ATOH7, TAS2R19, PTGS1, LGALS4, KLLN, ETV2, FAM181B, OIT3, ITIH2, CYP4A22, KRTAP5-7, S100A1, ADAT3, DLL4, FAM221B, TRPV5,
ADAMTSL2, TNFRSF9, PTGER1, PCDH8, OR1L6, SHISA7, SMIM5, KCNE2, KYNU, SPDYE11, NUDT17, GPR78, FAM240C, PLN, FMO1, RSPH4A, ANO3, IGSF22, WDR64, ABCA9, PRDM6, LRRN4CL, PNPLA1, HAL, VCX3B,
GTSF1, SIM1, ST6GALNAC2, DDC, PNMA6E, CPNE8-AS1, C17orf114, MEIOSIN, H2AC1, H4C13, DEFB131B, DUSP29, MINAR2, DNAAF8, H4C1, COPS9, NFIX, GSC, CLDN22, PVRIG, CYP26C1, MS4A6E, HNF4A, TMPRSS11A, FOLR1,
SLFN11, SLC6A18, CD5, INHBC, SOX2, HTR6, SLC5A9, ELAVL4, RS1, SCRG1, CCR9, PRR18, RUNX3, AWAT2, HAPLN2, IL17RB, CACNA1S, CATSPERD, CCDC17, TMIE, PTPRC, PCDHA6, CAPN11, ZNF503, HS3ST6,
SLC6A12, CDH10, CLEC4G, MAB21L1, CGB7, ENTPD8, TTC9B, RASGRP3, PLEKHN1, IL19, PPP1R14C, PLA2G2A, KAZALD1, FBXO39, HOPX, TMEM132E, SOWAHA, OPRK1, RAD51AP2, C11orf96, ANKRD65, DCLK3, PCP4, KLF5, THBD,
CATIP, KLK4, SLA, TSPAN19, POU4F2, MEIS1, TTC29, C22orf31, FCER1G, CCDC170, RAD9B, NR1D1, CFB, GFY, NMBR, GATA4, MESP1, CPA1, SPHKAP, XIRP2, GPR61, NOBOX, ITGAD, CSDC2, TRIM7,
MYADML2, PHOX2A, SMIM22, ANKRD62, PPP1R3A, NUTM2A, SP100, TEX38, ALLC, AMER2, PSMA5, TICAM1, MT1M, PATE2, FGF10, CYP2C19, GALNT15, CLPSL2, PPP1R3E, TNS2, DNAH8, RHAG, CD226, IFI27, CD36,
ICAM5, TMIGD2, DSPP, DCST2, DDX4, ASCL3, CD44, PDCL2, ADORA2A, ZNF253, FRZB, TMEM221, EPB41L4A, COPE, CACNG8, FZD4, RPL37A, FOXD3, CCDC82, CDCA7L, VDR, NUDT5, ATP5PF, SREK1, KIF18A,
SMAP1, TAC3, SAP130, PITX3, HADHB, ALG11, SPEN, STAB2, RAB40A, ADIRF, WDR45, LIAS, ZNF395, YIPF2, AK9, IFT43, ARPC2, NDUFB11, CCDC122, ILF2, RAD51, HGH1, DRAM2, KCNF1, TM4SF18,
RC3H2, H3C8, EFS, GRK5, CYP4X1, TBXA2R, SMPDL3A, LGR6, MYO18B, GTF2IRD1, ETFBKMT, CARMIL3, ARHGEF38, LRP2, PPP1R3D, RABGGTA, ZNF417, CD83, NLGN3, CPT1B, ANKRD11, CD59, MAPKAPK3, ANAPC11, DAD1,
HFE, HROB, SHISAL1, C1orf35, CFAP251, ZNF318, SPATA7, RPS27L, UBE2D3, FSCN1, ZNF655, SERTM1, SRRM3, SERINC1

Decreased expression (129):
PRCD MSX1 DCAF12L2 C17orf107 CYP3A7 KCNAB3 ALPK1 BIK C1QTNF1 TTYH2 PRB2 HRC PLK5 GRHL3 GABRG1 SCN2A MADCAM1 ABCA12 AZIN2 ADAMTS18 NAGA MAMDC2 EVA1B RASD1 NECTIN3
CDCA4 APOBEC2 GLRB AMN RAMACL LINC02798 MIMS2 WNT4 RANBP3L PCDH19 FCRL5 ANKRD16 VSIG1 MAP6D1 C2CD4B TMEM139 ZNF446 LMOD1 PPP1R42 ME3 SYBU ADCYAP1R1 RBFA ARHGEF7 ANKRD26
SLC16A13 PVALB ZNF668 ZNF182 NDUFS4 DDX3X ZNF397 METTL18 EAPP ZNF546 ACTRT3 RRP36 TM6SF2 NALCN ZHX1 ZNF311 RASSF6 SP3 PDCD6 ARFGEF1 MYPOP CHMP1B MRPL18 MRNIP GLIPR1
FERRY3 KLHL21 TMSB15C MLLT6 RNF123 RNF141 EPHX1 SH3PXD2A MAP7D1 C1orf226 SETD1A SOX15 SGCZ RARA CACNA1G DEGS2 CSRNP1 TSTD2 NPAT SLC25A39 SERPINE2 MTRF1 PRPF40B MYEF2 NEK5
MICU2 SSBP3 PPP1R2 TRPC1 SGCB TSGA10 PPP2R3C ACSL4 ITIH5 KRABD5 DGKG GPSM3 KIF25 FBN2 NRP1 SLC2A3 ZCCHC2 SNX11 MVD GRIN2A CDC123 CMIP RARG REEP4 CCDC88B
MRPS28 NELFCD TRIM24 SEMA3E
